Organism: Homo sapiens
Source: Harmonizome dataset LINCS L1000 CMAP Signatures of Differentially Expressed Genes for Small Molecules
Set type: small molecule perturbation
Association: gene-small molecule associations by differential expression of gene following small molecule perturbation
Measurement: gene expression by L1000 assay

Increased expression (25):
- 1060P11.3
- ALOX5AP (arachidonate 5-lipoxygenase activating protein)
- AURKB (aurora kinase B)
- C1QA (complement C1q A chain)
- CD93 (CD93 molecule)
- CHAC1 (ChaC glutathione specific gamma-glutamylcyclotransferase 1)
- CORO1A (coronin 1A)
- CYP4B1 (cytochrome P450 family 4 subfamily B member 1)
- DCHS1 (dachsous cadherin-related 1)
- DKK3 (dickkopf Wnt signaling pathway inhibitor 3)
- FABP5 (fatty acid binding protein 5)
- FAM107A (family with sequence similarity 107 member A)
- G0S2 (G0/G1 switch 2)
- HYOU1 (hypoxia up-regulated 1)
- IFI16 (interferon gamma inducible protein 16)
- IFNAR1 (interferon alpha and beta receptor subunit 1)
- LOC100505650
- MSLN (mesothelin)
- MUC16 (mucin 16, cell surface associated)
- PECAM1 (platelet and endothelial cell adhesion molecule 1)
- PELI1 (pellino E3 ubiquitin protein ligase 1)
- PMAIP1 (phorbol-12-myristate-13-acetate-induced protein 1)
- RARRES2 (retinoic acid receptor responder 2)
- RGS5 (regulator of G protein signaling 5)
- VWF (von Willebrand factor)

Decreased expression (22):
- HES1 (hes family bHLH transcription factor 1)
- ANKRD12 (ankyrin repeat domain 12)
- DSP (desmoplakin)
- SERPINA3 (serpin family A member 3)
- ETNK1 (ethanolamine kinase 1)
- AKR1C2 (aldo-keto reductase family 1 member C2)
- TFPI (tissue factor pathway inhibitor)
- CCDC92 (coiled-coil domain containing 92)
- CPM (carboxypeptidase M)
- AKR1C3 (aldo-keto reductase family 1 member C3)
- HOXC6 (homeobox C6)
- AKR1C1 (aldo-keto reductase family 1 member C1)
- IGFBP6 (insulin like growth factor binding protein 6)
- NRN1 (neuritin 1)
- GLRX (glutaredoxin)
- PSD3 (pleckstrin and Sec7 domain containing 3)
- TOX3 (TOX high mobility group box family member 3)
- DMXL2 (Dmx like 2)
- CA12 (carbonic anhydrase 12)
- ENC1 (ectodermal-neural cortex 1)
- SDC2 (syndecan 2)
- KRT14 (keratin 14)

Gene list: BRD-K51608872_N,N-dimethyl-6-({[1-(1-naphthyl)-1H-tetrazol-5-yl]thio}methyl)-1,3,5-triazine-2,4-diamine_VCAP_6.0_h_10.0_um
